# CPC007 PC3 6H-BRD-K67941506-10.0

Organism: Homo sapiens
Source: Enrichr library LINCS L1000 Chem Pert
Set type: genes differentially expressed after treatment with a drug or compound
Resource: https://clue.io/

Up-regulated or higher (18):
- ACTG1 (actin gamma 1)
- AOX1 (aldehyde oxidase 1)
- BTD (biotinidase)
- CAPG (capping actin protein, gelsolin like)
- CARTPT (CART prepropeptide)
- ENDOU (endonuclease, poly(U) specific)
- HTR5A (5-hydroxytryptamine receptor 5A)
- IDH3B (isocitrate dehydrogenase (NAD(+)) 3 non-catalytic subunit beta)
- KBTBD11 (kelch repeat and BTB domain containing 11)
- KCNK5 (potassium two pore domain channel subfamily K member 5)
- LDB3 (LIM domain binding 3)
- NALF2 (NALCN channel auxiliary factor 2)
- NOS3 (nitric oxide synthase 3)
- NR4A3 (nuclear receptor subfamily 4 group A member 3)
- PPWD1 (peptidylprolyl isomerase domain and WD repeat containing 1)
- RASGRP2 (RAS guanyl releasing protein 2)
- SLC38A6 (solute carrier family 38 member 6)
- ZSCAN12 (zinc finger and SCAN domain containing 12)

Down-regulated or lower (15):
TM9SF3, ETS2, IL6, ERAL1, ATP6V0E1, CDK10, BBS4, FBXL6, OXCT1, CDK19, HESX1, C11orf58, IKBKB, BLOC1S1, ALPK1
